Gene set: TXNRD1
Organism: Homo sapiens
Source: Harmonizome dataset LINCS L1000 CMAP CRISPR Knockout Consensus Signatures
Set type: gene perturbation
Association: gene-gene associations by differential expression of gene A following perturbation of gene B
Measurement: gene expression by L1000 assay
thioredoxin reductase 1. This gene encodes a member of the family of pyridine nucleotide oxidoreductases. This protein reduces thioredoxins as well as other substrates, and plays a role in selenium metabolism and protection against oxidative stress. The functional enzyme is thought to be a homodimer which uses FAD as a cofactor. Each subunit contains a selenocysteine (Sec) residue which is required for catalytic activity. The selenocysteine is encoded by the UGA codon that normally signals translation termination. The 3' UTR of selenocysteine-containing genes have a common stem-loop structure, the sec insertion sequence (SECIS), that is necessary for the recognition of UGA as a Sec codon rather than as a stop signal. Alternative splicing results in several transcript variants encoding the same or different isoforms. [provided by RefSeq, Jul 2008] (NCBI Entrez Gene Database, 7296)
Link: https://ncbi.nlm.nih.gov/gene/7296

Increased expression (250):
CA2, SCGB2A2, KRT14, SCGB1D2, G0S2, CXCL14, GJA1, TNC, MGLL, SCUBE2, AREG, XIC, GRB7, KAZN, SFRP1, KCNK1, SERPINI1, HMOX1, DUSP5, COL15A1, TOB1, GALNT3, ANGPTL2, PELI1, CXCL9,
RND3, DNAJA3, PRKAR2B, SCGB2A1, DPT, TNNT1, GADD45A, GNA11, ADRB2, C2CD2, MMP1, KRT23, CLU, CXCL10, SELENOP, THY1, SPARCL1, PROM1, GAPDH, FNDC3B, UGDH, TAP1, PDE2A, REXO2, HSPA1A,
HSPA2, BASP1, PEG10, BTG2, CD36, FABP4, CHAC1, TSC22D2, TCF4, AHNAK2, HAUS3, CCNG2, GPM6B, SLC20A1, FGFR1, NPC1, TFPI2, SLC38A1, ADD3, PLAGL1, RAP1GAP2, H1-0, ECM1, RAPGEF2, MMP3,
NPAS2, SLC30A1, CHN1, AZU1, DDX3X, ELANE, PFKM, ESR1, ADIRF, CAV1, PDGFRL, CXCL12, SLC39A14, ARMCX2, DUSP6, TBC1D9, EHD3, CLCA2, CFD, ZNF91, KLHL21, ARMCX1, SPRY4, CRISP3, CHIC2,
PDLIM4, QPCT, OLFML2B, GBP2, FSTL1, UTP14A, ADAMTS5, SLC29A1, CDKN1A, PLTP, ARHGEF40, CDR2L, FAM110B, XPNPEP1, PDGFA, MICB, TNFAIP6, TNFSF10, STC2, CLGN, CRABP2, SHC1, MAP7, EOLA1, TUFT1,
ADGRL4, EMP3, POP7, PPBP, EREG, THBD, VTCN1, NPTX2, APOD, ZBTB7A, KIAA0040, IL6R, MECOM, FABP5, LAMA5, ITGA6, SIK1, ZEB1, KHDRBS3, CHST2, CTSA, ADIPOQ, ARHGEF18, GLUL, ERBB4,
TNS3, RRAGC, GOLGA4, DDX10, CD2AP, RTN2, MAFB, YPEL5, TNFRSF10B, MFAP5, ING3, F13A1, PSMD12, EIF2AK3, RABGAP1L, GDF15, IGF1R, VAV3, ANK2, ZNF107, SERPINB2, MT1M, S100A8, PIP5K1B, FBN2,
NOTCH2, PPL, TXLNA, BTG3, ENTPD4, SCAND1, SPRED2, FGL2, GPX7, DUSP7, JADE3, PSMD2, SUCO, CD44, PROCR, PPP1R3C, PFKFB3, RABEP2, EFHD1, CSRP2, SEMA3F, GNL2, CREB3L2, TGFB1I1, PRKACB,
OSBPL10, CUX1, H2AC6, TOP1, KANK2, TPM1, SIX1, KRT17, POLG2, COQ8A, STX4, HDAC9, STK26, RAP2B, UAP1, GAREM1, NRIP3, CCDC47, ENTPD3, ZNF423, TENT5A, SIK3, RUBCN, ARMCX3, SOWAHC,
BTBD3, CTSL, ITGB5, CBR3, ARHGAP29, LIMS1, EGR1, FBLN2, GARS1, EOLA2, RYBP, ETF1, NOL11, INPP4B, PDGFC, CXCL11, PCOLCE2, CTBP2, MXD4, ZNF395, CXCL3, ACTA1, PTGS2, U2SURP, PTGER3

Decreased expression (249):
TXNRD1, AKR1B10, CES1, TSPAN8, SFTPA2, MAGEA3, GPX2, SLC7A11, SFTPB, AKR1C2, IGFBP2, HOPX, KYNU, ALDH1A1, MOXD1, GCLM, NQO1, TARP, FGG, SFTPC, IKBKE, CCL20, RPS4Y1, LPAR6, STEAP1,
UCHL1, CFI, PTGIS, BPIFA1, AKR1C1, CD52, NKX2-1, SERPINA1, GATA6, LGALS13, FCGBP, LGALS3BP, MEN1, G6PD, ALDH3A1, HPGD, RARRES1, C3, CYB5A, SCGB1A1, LMO3, ABCC3, CPS1, TBC1D31, MGP,
AKR1C3, SLC12A8, HSPA8, THBS2, EGR2, PON3, AGR2, ATP8A1, SLC4A4, HSD17B6, ALDH3A2, DPYSL3, KRT18, TRIM16, SFTPD, ALDH5A1, ME1, MUC5B, CYP1A1, CYP2B6, SCD, NELL2, CCR5, SKIC8, CD8A,
NEBL, APOC2, ORM1, ARPC3, ITIH2, ANG, MAGEA12, ALOX5AP, TMEM176A, IFITM3, DAD1, TMEM14A, UGT2B28, IFI44L, CYP1B1, TFF3, C4BPA, CEACAM5, C7, OXA1L, PGC, HEG1, CEMIP, CD3D, FGA,
CD8B, CEACAM6, NR2F1, SRD5A1, KLRK1, OLR1, PTPRN2, BAG2, JPT2, GCLC, NEDD9, LGALS4, STAC, IL2RG, DMBT1, SASH3, HEY1, LCP1, CD2, ALCAM, PCK2, HACD1, GSTT1, ADH1B, CACNA2D2,
AGT, SLC67A1, RCBTB2, TXN, AK4, SPARC, MMP7, FGL1, ATP10B, ADH1C, PGD, GIMAP5, PIR, CGRRF1, SULF1, ABCA8, IL7R, SCNN1A, EDN1, SULT1A1, MAOA, SHTN1, WFDC2, ARHGAP15, TARBP1,
DHCR24, TSPAN6, HP, FPGS, ALDH2, EIF1AY, MCCC2, PASK, FNBP1, TRIM36, FOXF1, LCP2, LAMP3, CD1A, SPOCK2, OLFM4, HHIPL2, OPHN1, ID4, CYP27A1, PTTG1, TESC, GNLY, RARRES2, CHP1,
SUCLG2, TMEM14B, ANOS1, ASCL1, OAS1, FBP1, KCNMB1, IL27RA, PNMA2, COL1A2, DMAC2L, EFEMP1, KDM5D, FOLR1, LPCAT1, SLAMF7, CYP2A6, RNASET2, SYNGR3, ATP6V0E2, FOXA2, TMEM176B, H2AZ2, ACP6, PRDX4,
PRF1, ITGAE, CHI3L1, SMAGP, MYH11, NCAPD3, HGD, RLN1, FMO2, SIRPG, SEL1L3, KLRB1, DAZAP2, ABHD4, LAPTM5, APOC1, LCN2, CD48, HAUS4, SELENBP1, CNTN1, PSMD10, PCP4, TFPI, PLEKHB1,
RNPEP, KMO, FZD1, PRDX1, PEX2, ACOX2, CCNG1, RETREG1, ADORA2B, CD3E, ATP5F1C, GSTA1, AKT3, PXMP2, RRAS2, RAB20, A2M, LCK, SPP1, DERL1, SRC, RGS1, SLA, CYP2E1
